Organism: Mus musculus
Source: Enrichr library RNAseq Automatic GEO Signatures Mouse
Set type: genes differentially expressed between conditions of a GEO RNA-seq study

Up-regulated or higher (250):
1700013H16Rik, 1700019A02Rik, 2300002M23Rik, 2410137M14Rik, A2m, Aars2, Abcc2, Acsbg2, Acsl1, Adamts14, Adgre5, Adgrf5, Adh1, AI429214, Aldh3a1, Alg12, Alyreffm13, Alyreffm14, Alyreffm4, Ap3m2, Aqp3, Aqp9, Arhgap30, Arl14epl, Atp1a2,
Atp6v0a4, AU018091, AU040320, B020017C02Rik, Birc7, CAAA01093181.2, Card11, Cbln1, Ccdc152, Ccnb1ip1, Cd22, Cd6, Cdhr1, Ceacam20, Cfap263, Cfp, Chst3, Clrn1, Cmklr1, Col9a2, Coq9, Cphx1, Cpne5, Crtac1, Cyb5d2,
D630039A03Rik, Defb42, Dmrtc1c1, Dmtn, Efhc2, Egfl6, Elf5, Elfn1, Fam169b, Fam25a, Fat2, Fbxo15, Fbxw10, Ffar3, Fgr, Fkbp6, Fmr1nb, Foxo6, Fthl17d, Gdf15, Gjb3, Gjb4, Gli2, Gm10916, Gm11977,
Gm12209, Gm12222, Gm12463, Gm12663, Gm13057, GM14790, Gm19587, Gm20482, Gm20521, Gm21034, GM21293, Gm27021, Gm3375, Gm38999, Gm4782, Gm5134, Gm5828, Gm5874, Gm7224, Gm7809, Gm8226, Gm8603, Gm9127, Gpat2, Grin1,
Gsta3, H2-M5, Hmcn2, Hormad2, Hydin, Igll1, Il17re, Inhbb, Inpp5d, Insl3, Jak3, Jam2, Kank4, Kbtbd11, Kcnj12, Khdc3, Kiss1, Klf17, Klk11, Lax1, Lefty2, Lpar1, Lrrc15, Lrrc2, Ly6g6e,
Lyrm1, Majin, Mapt, Masp2, Mmrn2, Morc1, Msln, Mslnl, Mst1, Mt4, Myh13, Myom2, Ncoa4-ps, Nek3, Nell2, Ngfr, Nol4l, Nos1, Notch4, Nrros, Oas1a, Obox4-ps12, Or10ah1-ps1, Os9, Osm,
Otud6a, Otx2, Pdcl2, Pecam1, Pet100, Pfkp, Pkd1l2, Pla2g5, Pnma5, Pnma6e, Pnpla3, Ppfia4, Pramel24, Pramel6, Pramel7, Prb1b, Prdm14, Ptpn22, Pwwp4a, Pwwp4b, Pzp2, Rcsd1, Rec114, Ren1, Rhox1,
Rhox2a, Rhox4a, Rhox4g, Rhox7b, RP24-351P7.8, RP24-77E13.4, Rpl39l, S100a14, Sall1, Serpinb6c, Sfta2, Sgcz, Sh2d4b, Sh3tc1, Shisa7, Slc13a2, Slc16a5, Slc23a4, Slc26a1, Slc39a9, Slc4a5, Slc7a9, Slit3, Snrnp35, Stag3,
Sult6b1, Sytl3, Tcl1, Tcstv2b, Thap1, Tiam2, Tifab, Tktl2, Tm9sf5, Tmem217b, Tmem94, Tmprss5, Tnfrsf25, Tnfrsf8, Tomm40l, Trap1a, Trh, Triml2, Tsks, Tspo2, Ttll13, Ttll3, Ubxn10, Ulk1, Ushbp1,
Usp17lc, Usp17le, Vwa3a, Vwf, Was, Wdfy1, Wdr20rt, Xaf1, Xlr3a, Xlr3b, Xlr3c, Xlr4a, Xlr4b, Xlr4c, Xlr5a, Xlr5b, Xlr5c, Zfp264, Zfp42, Zfp689, Zfp784, Zscan4a, Zscan4b, Zscan4c, Zscan4d

Down-regulated or lower (250):
Shisal2b, Slitrk5, Crym, Pla2g7, Ramp1, Cphx1, Irs3, Glyatl3, Aff3, Dusp14, Gdpd5, Epha8, Klb, Miga1, Ca4, Emid1, Sh2d3c, Ltb4r1, Naprt, Edn3, P4ha2, Dph6, Rpl19-ps1, Pde2a, Dok2,
Dlx3, Rmc1, Lama1, Ccdc25, Cstf2t, Cd69, Dusp6, Runx1, Kcnk12, Tap1, Adora1, Rgs2, Gm12901, Srgn, Ajm1, Cracdl, Nnat, Pou4f3, Bcl6b, Col4a2, Rps11-ps4, Gatm, Dmrt1, Pdpn, Klrg2,
Pon2, Alox5, Fgfbp1, Gm5513, Coro1a, Sncaip, Lpxn, H2bc27, Socs2, Jam3, Gm4468, Igf2, Fam117a, Smim45, Btf3-ps1, Plaur, Mff, Sack1f, Vgf, Btn1a1, Selenop, Stra6, Pou3f4, Zfp764, Cib2,
Dmgdh, Fam181b, Sh3rf2, Rab31, Lgals4, Dkk1, Steap1, Trf, Fam131b, Bmper, Eid1, Csn3, Hs3st1, Grid2ip, Nostrin, Aqp8, Fer1l4, Gm42421, Ubash3b, Glipr1, Tdrd5, Gsx1, RP24-545I11.1, Oxct2b, Btg2,
Tcf23, Mmp14, Chmp2b, Duxbl1, Rnf144b, Pex7, Sox17, Dab2, Gm14288, Pth1r, Cubn, Zfp658, Gata4, Habp2, Lpar3, Rsph6a, Tbx15, Tfec, Dram1, Hnf1b, Sfrp2, Tlx3, Ctsh, Thbs4, Tmed10,
Cntfr, Meis1, Cdkn1c, Galc, Ca2, Col4a1, BC052040, Hsf5, Id1, Gba1, Ech1, Plau, Snx24, Gm5845, Cfap300, Bmp6, Ca3, Hoxa1, Gm16867, H2-Q6, Prss12, Ehd3, Slc40a1, Gm6900, Rpl7a-ps12,
Cpz, Lmo4, Lamb1, Disp2, Gm11703, FUT10, Serpine2, Krt18, Zbtb42, Foxe1, Foxq1, Epha1, Popdc1, Ctsl, Unc45b, Adrb1, Pdzrn4, Gata6, Tns4, Zfp747l1, Frmd4b, Stmn4, Dll4, Prph, Hoxa5,
Arhgef9, Ihh, AA986860, Mest, Dbn1, Shisa6, Slc45a1, Cuedc2, Dlx4, GM42688, Cln3, Rcbtb2, Tfap2e, Shld1, Usp31, Hmgn3, AW209491, Cdx2, Gm266, Prl2c2, Tmem59l, Nefl, Ppp1r36, Mmp9, Foxa2,
Sos2, Insm1, Gusb, Pdgfra, Islr2, Gm3373, Gm37116, Fam124a, Prepl, Dscaml1, Actr3b, Pex5l, Gpx8, Nipal4, Barhl2, Nherf4, Paqr6, Rpl30-ps9, Prok2, Ankrd33b, Inka2, Cacng7, Msrb3, Cyp26a1, Cdh13,
Erfe, Sox7, Rap2b, P3h2, Cradd, Bcam, GM21967, Tram1l1, Wnt8a, Gm9159, Amn, Pik3c3, Dpagt1, Dgkk, Gm9436, Fgl1, Fam131a, Apobr, Cacna1s, Prdm13, Plk2, Tent2-ps1, C9orf72, Plek2, Procr

Gene list: Thap1 C54Y Mutation Es GSE86947 2
Study: GSE86947
